Gene list: CPC006 HT115 6H-pf3845-10.0
Species: Homo sapiens
Database: Enrichr library LINCS L1000 Chem Pert
Set type: genes differentially expressed after treatment with a drug or compound
Resource: https://clue.io/

Up-regulated or higher (106):
- ACAN (aggrecan)
- ACAP1 (ArfGAP with coiled-coil, ankyrin repeat and PH domains 1)
- ACO2 (aconitase 2)
- AFM (afamin)
- AICDA (activation induced cytidine deaminase)
- AKAP13 (A-kinase anchoring protein 13)
- ALDOA (aldolase, fructose-bisphosphate A)
- ANK2 (ankyrin 2)
- AP2S1 (adaptor related protein complex 2 subunit sigma 1)
- APOOL (apolipoprotein O like)
- ARFRP1 (ARF related protein 1)
- ARHGAP4 (Rho GTPase activating protein 4)
- ARHGEF16 (Rho guanine nucleotide exchange factor 16)
- ARHGEF6 (Rac/Cdc42 guanine nucleotide exchange factor 6)
- ARL2BP (ARF like GTPase 2 binding protein)
- ARL6IP1 (ARL6 interacting reticulophagy regulator 1)
- ATP2A3 (ATPase sarcoplasmic/endoplasmic reticulum Ca2+ transporting 3)
- ATP2B3 (ATPase plasma membrane Ca2+ transporting 3)
- ATP2C1 (ATPase secretory pathway Ca2+ transporting 1)
- ATP5MG (ATP synthase membrane subunit g)
- BAZ2A (bromodomain adjacent to zinc finger domain 2A)
- BCLAF1 (BCL2 associated transcription factor 1)
- BLK (BLK proto-oncogene, Src family tyrosine kinase)
- C6orf47 (chromosome 6 open reading frame 47)
- CD247 (CD247 molecule)
- CD4 (CD4 molecule)
- CD40 (CD40 molecule)
- CD53 (CD53 molecule)
- CD55 (CD55 molecule (Cromer blood group))
- CD8B (CD8 subunit beta)
- CDH17 (cadherin 17)
- CDK10 (cyclin dependent kinase 10)
- CDKN1C (cyclin dependent kinase inhibitor 1C)
- CENPN (centromere protein N)
- CHRD (chordin)
- CNOT3 (CCR4-NOT transcription complex subunit 3)
- CNOT8 (CCR4-NOT transcription complex subunit 8)
- COCH (cochlin)
- CRB1 (crumbs cell polarity complex component 1)
- CRTC3 (CREB regulated transcription coactivator 3)
- CSGALNACT2 (chondroitin sulfate N-acetylgalactosaminyltransferase 2)
- CTSB (cathepsin B)
- DDX19A (DEAD-box helicase 19A)
- DGCR6L (DiGeorge syndrome critical region gene 6 like)
- DNAJC9 (DnaJ heat shock protein family (Hsp40) member C9)
- DSP (desmoplakin)
- ECEL1 (endothelin converting enzyme like 1)
- EDA (ectodysplasin A)
- FZD1 (frizzled class receptor 1)
- G6PC2 (glucose-6-phosphatase catalytic subunit 2)
- GABBR2 (gamma-aminobutyric acid type B receptor subunit 2)
- GAS2 (growth arrest specific 2)
- GUF1 (GTP binding elongation factor GUF1)
- GYG2 (glycogenin 2)
- H2BC8 (H2B clustered histone 8)
- HAVCR1 (hepatitis A virus cellular receptor 1)
- HHLA1 (HHLA1 neighbor of OC90)
- HTT (huntingtin)
- IFI44L (interferon induced protein 44 like)
- IGF2R (insulin like growth factor 2 receptor)
- IGSF9B (immunoglobulin superfamily member 9B)
- INF2 (inverted formin 2)
- IREB2 (iron responsive element binding protein 2)
- ITFG2 (integrin alpha FG-GAP repeat containing 2)
- ITGA10 (integrin subunit alpha 10)
- ITIH3 (inter-alpha-trypsin inhibitor heavy chain 3)
- KEL (Kell metallo-endopeptidase (Kell blood group))
- KIF5B (kinesin family member 5B)
- KRT84 (keratin 84)
- LAMC3 (laminin subunit gamma 3)
- LYST (lysosomal trafficking regulator)
- MAPRE3 (microtubule associated protein RP/EB family member 3)
- MEAK7 (MTOR associated protein MEAK7)
- MEIS3P1 (Meis homeobox 3 pseudogene 1)
- MOCS2 (molybdenum cofactor synthesis 2)
- MTMR7 (myotubularin related protein 7)
- MYO1F (myosin IF)
- NABP1 (nucleic acid binding protein 1)
- NAV2 (neuron navigator 2)
- NBR1 (NBR1 autophagy cargo receptor)
- NCAPD3 (non-SMC condensin II complex subunit D3)
- NCOA3 (nuclear receptor coactivator 3)
- NPBWR2 (neuropeptides B and W receptor 2)
- NPR2 (natriuretic peptide receptor 2)
- NR0B1 (nuclear receptor subfamily 0 group B member 1)
- NRG1 (neuregulin 1)
- PDE4DIP (phosphodiesterase 4D interacting protein)
- PMAIP1 (phorbol-12-myristate-13-acetate-induced protein 1)
- PODNL1 (podocan like 1)
- PPFIBP2 (PPFIB scaffold protein 2)
- PPIA (peptidylprolyl isomerase A)
- PPP2R3B (protein phosphatase 2 regulatory subunit B''beta)
- PPP4C (protein phosphatase 4 catalytic subunit)
- RAB11B (RAB11B, member RAS oncogene family)
- RETREG2 (reticulophagy regulator family member 2)
- RTN3 (reticulon 3)
- SLC38A7 (solute carrier family 38 member 7)
- SMG7-AS1 (SMG7 antisense RNA 1)
- SNAP25 (synaptosome associated protein 25)
- TCF7 (transcription factor 7)
- TG (thyroglobulin)
- TGM2 (transglutaminase 2)
- TM9SF1 (transmembrane 9 superfamily member 1)
- TMED10 (transmembrane p24 trafficking protein 10)
- TWF2 (twinfilin actin binding protein 2)
- WWC2 (WW and C2 domain containing 2)

Down-regulated or lower (101):
CCND3, DHDDS, AGL, CNOT4, CDH3, MPZL1, ADAM22, TP53, COPS7B, HSPA1A, AP3S2, MLEC, CETN3, CEP83, CARD10, HSPA9, NIPSNAP1, HNRNPH2, ATXN1, MICALL1, EIF4EBP1, ALG8, CDC25A, CCDC40, OXA1L,
WDTC1, PTCD1, NFKBIA, LHFPL6, HNRNPL, ARAP3, FAM13B, CNGB1, BAMBI, GRB10, CHN2, EML3, COMMD8, FCER1G, TBPL1, NOP14-AS1, GINS3, ATXN2L, LAGE3, ARID4B, CRK, IGHM, C2CD2L, MAP3K4, ATRAID,
CCDC33, PRKACA, CDC25B, TIMM9, COL4A3, ARHGEF2, C10orf95, AQP5, C2CD2, FAP, NUBP2, ABCA5, EIF3H, ABCA6, SOX11, EIF1, PCBD1, BGN, KCNMA1, MAB21L1, NALF2, ATP2A3, TES, DDX5, EVL,
CHST3, EHMT1, PKLR, DICER1, EHD1, FSD1, CBX8, SATB1, TNFRSF21, TARBP1, KYAT3, RFC5, CDC42EP4, KDM5A, CXCL2, IKBKB, CCL5, ARMH3, CTNND1, CISD1, SMC4, PTPRK, AQP1, MYCBP2, GATA1,
DRAP1
